CPC004 HA1E 24H-clobetasol propionate-10.0
Homo sapiens, Enrichr library LINCS L1000 Chem Pert

Set type: genes differentially expressed after treatment with a drug or compound
Resource: https://clue.io/

Up-regulated or higher (34):
- P2RY14 (purinergic receptor P2Y14)
- CCKBR (cholecystokinin B receptor)
- SLC5A6 (solute carrier family 5 member 6)
- EPB41L1 (erythrocyte membrane protein band 4.1 like 1)
- IDH3A (isocitrate dehydrogenase (NAD(+)) 3 catalytic subunit alpha)
- C11orf71 (chromosome 11 open reading frame 71)
- BTBD2 (BTB domain containing 2)
- EZR (ezrin)
- ARFIP1 (ARF interacting protein 1)
- DGCR6L (DiGeorge syndrome critical region gene 6 like)
- P2RY2 (purinergic receptor P2Y2)
- CYTH1 (cytohesin 1)
- RNF34 (ring finger protein 34)
- EPS8 (EGFR pathway substrate 8, signaling adaptor)
- ALOX5AP (arachidonate 5-lipoxygenase activating protein)
- APOD (apolipoprotein D)
- TRIM13 (tripartite motif containing 13)
- BRCA2 (BRCA2 DNA repair associated)
- ADH5 (alcohol dehydrogenase 5 (class III), chi polypeptide)
- ATMIN (ATM interactor)
- RBCK1 (RANBP2-type and C3HC4-type zinc finger containing 1)
- IL16 (interleukin 16)
- NOLC1 (nucleolar and coiled-body phosphoprotein 1)
- DRD1 (dopamine receptor D1)
- ASGR2 (asialoglycoprotein receptor 2)
- ATP2B2 (ATPase plasma membrane Ca2+ transporting 2)
- APOC4 (apolipoprotein C4)
- MAPKBP1 (mitogen-activated protein kinase binding protein 1)
- NUDT7 (nudix hydrolase 7)
- PAGR1 (PAXIP1 associated glutamate rich protein 1)
- DICER1 (dicer 1, ribonuclease III)
- RETREG2 (reticulophagy regulator family member 2)
- ASH1L (ASH1 like histone lysine methyltransferase)
- CD33 (CD33 molecule)

Down-regulated or lower (43):
AKT1, ALDH3A2, ALG8, ANGPT2, ARHGAP19, ATP2B3, ATXN2L, BCLAF1, BRD3OS, CALY, CDC42, CDK10, CDKN2D, CHRDL1, CLCA2, COPE, CORO1A, CTTN, DDX19A, DTNA, ECEL1, GNB5, GUF1, GYG2, H2BC8,
HAVCR1, HDC, HFE, HOMER2, IGF1R, KCNA2, KRT4, MARS1, NR3C1, PTPN1, SEC61A2, SNTB2, STAMBP, TALDO1, TANC2, TSKU, VIPAS39, YRDC
